Organism: Homo sapiens
Source: Harmonizome dataset Tahoe Therapeutics Tahoe 100M Perturbation Atlas
Set type: drug perturbation
Association: gene-drug perturbation associations by differential expression of gene following drug perturbation
Measurement: gene expression by RNA-seq

Increased expression (100):
FGFR2, GOLGA4, LMO7, KLHL29, AREG, HM13, HSPA5, GOLGB1, SLCO1B3-SLCO1B7, RABGEF1, GFPT1, AGAP1, PTPRN2, PMM2, HERPUD1, TPT1, SQSTM1, EMP1, RPS3, SEC31A, INTS6, EXT1, FTH1, RBM39, ATXN1,
PTMA, PPP1R15A, SCFD1, HSP90B1, DIS3, MYOF, DNAJC3, CADPS2, RPS27A, YWHAE, RPL13A, ANKRD11, ANO1, KDM3A, TAS2R14, KRT17, OSBPL10, EIF4A2, RPL37A, CTBP2, SLC20A2, EIF2AK3, ZSWIM6, KLF5, LAMB3,
SPTAN1, FNDC3B, CATSPERB, MPRIP, LRRFIP1, RPL26, TMF1, RPS12, SEL1L, ZCCHC7, SETD5, ANKHD1, BTBD9, HNRNPDL, MYO5B, PRDM16, EIF2S2, RAB1A, LARP1B, ANXA2, SLK, EPB41L1, PIP5K1B, FGD4, RPS17,
HSP90AB1, TMED2, SEC61A1, NPM1, COPB2, GAK, NDEL1, ANLN, EIF4B, SND1, CDK13, SLC9A1, GOLGA3, PLEC, KRT86, FNIP1, HKDC1, NACA, EEF1A1, CALM2, MYH9, ERN1, RMND5A, HYOU1, DST

Decreased expression (100):
TMSB10, B2M, GAPDH, LOC112694756, IFI27, HSP90AA1, CTNNB1, GPRC5A, SCD, CEACAM6, PPDPF, SERPINB1, ATF5, EPCAM, CEMIP, TMEM123, S100A10, PKM, GPX2, RPS19, TOP2A, CLDN4, YWHAZ, POTEF, RNF213,
HSD17B12, CBX3, CD46, IFI6, S100A11, WWC1, S100A6, INSIG1, SPINT2, PTPN12, ACTN4, UGCG, PABPC1, RPS21, S100A9, ADAM9, PGK1, ARHGEF12, MUC1, MDK, CEACAM5, PTBP3, NUCKS1, CLDN7, ELF3,
RTN4, CDK6, RPL35A, PCBP2, RPL35, LY6E, SKAP2, P4HA1, GNB2, GSTP1, FAT1, COXFA4, AHR, LIMA1, ACSL3, IMMP2L, FOXP1, PFN1, TNFRSF21, CALR, CST3, LOC102724023, IFITM1, LYZ, LCN2,
LRBA, RALGAPA2, DLG1, BSG, RPL23, EGR1, RPL19, TMC5, YAP1, ACTR2, RBM47, ZNF292, XPO1, PIAS1, TBL1XR1, MED13, TAPBP, KPNB1, UBE2H, RPLP1, AGR3, ITGA2, ATP8B1, SCAF11, AVL9

Set: Macitentan_KATO III
Macitentan perturbation in KATO III cell line (Tahoe Therapeutics)
